Set: KMT2A KO MOUSE GSE24964 CREEDSID GENE 3009
Species: Mus musculus
Database: Enrichr library TF Perturbations Followed by Expression
Study: GSE24964
Set type: genes differentially expressed after knockdown, knockout, mutation or overexpression of the named gene
Resource: http://www.ncbi.nlm.nih.gov/geo/

Up-regulated or higher (234):
Actg1, Actn4, Adipor2, Ak4, Alcam, Aldoa, Ampd3, Ankrd1, Anln, Ano1, Anp32a, Anxa2, Anxa3, Anxa5, Atp5f1a, Basp1, Bhlhe40, Bnip3, Bnip3l, Bub1, Cadm1, Calm1, Cavin3, Ccn1, Ccn2,
Ccna2, Ccnb2, Ccnd1, Cd24a, Cd34, Cd44, Cdc42, Cdh2, Cfl1, Chst15, Ckb, Clip3, Cltc, Cnn2, Col1a1, Col8a1, Cox11, Cse1l, Ctnnb1, Ctsc, Ctsl, Ctsz, Cxadr, Cyfip1, Cyfip2,
Cystm1, Dbn1, Dcn, Ddah1, Dhrs1, Dpagt1, Dpy19l1, Dpysl3, Dusp1, Ect2, Efnb2, Egln3, Eif4a1, Eif5a, Emp1, Emp2, Emp3, Eno1, Eno3, Erc2, Ergic1, Ero1a, Errfi1, Ezr, F2r,
Fads3, Farp1, Fblim1, Fem1b, Fhl1, Flna, Flnc, Flt1, Foxf1, Foxg1, Fxyd5, Gapdh, Gnai2, Gpc6, Gprc5a, Gxylt2, H2az1, Hbegf, Hk2, Hmga2, Hnrnpa1, Hsp90aa1, Hspb6, Hspg2, Htra1,
Ier3, Inhba, Ipo5, Ipo7, Iqgap1, Itga3, Itga6, Itgav, Jun, Kif23, Kpna3, Lama5, Ldha, Lhfpl6, Loxl2, Lrrc8c, Map1b, Mapk6, Mapkapk2, Me2, Mif, Mki67, Mmd, Mmp10, Msn,
MT2A, Myadm, Myh10, Myof, Ncam1, Ndrg2, Nes, Npm1, Nrcam, Osr1, Otub1, Pabpn1, Park7, Pcdh18, Pdcd5, Pdgfa, Pdpn, Peak1, Pfkp, Pgam1, Pgk1, Pgm2l1, Pigq, Pik3cb, Pitpna,
Pkm, Plod2, Pmepa1, Ppp1r14b, Prdx6, Prelid2, Prpf8, Cap1, Psat1, Psmd8, Ptgs2, Pvr, Rab6a, Rack1, Rcor2, Reep4, Rhoa, Rhob, Ro60, Rpl18, Rpl29, Rpl4, Rpl5, Rps2, Rps3,
Rps5, Rras, Septin9, Serinc2, Serpine1, Sf3b1, Sh3kbp1, Sigmar1, Sinhcaf, Skil, Slc16a3, Slc2a1, Slc30a4, Slc44a2, Slc5a7, Slc6a6, Smad3, Smc2, Soat1, Stc1, Stip1, Tcp1, Tead1, Tes, Tfrc,
Tgm2, Timp3, Tinagl1, Tjp1, Tlcd3a, Tm4sf1, Tmed7, Tmem176a, Tmem176b, Tnc, Tnnt2, Tns3, Tpi1, Tpm1, Tpt1, Tram1, Tspan7, Ttyh3, Tuba4a, Tubb2b, Tubb6, Uck2, Ugdh, Vcl, Vdac1,
Vldlr, Wdr1, Wsb1, Ybx1, Ybx3, Ywhae, Zbtb38, Zdhhc2, Zswim6

Down-regulated or lower (293):
Acadm, Acot2, Adam23, Adam9, Adamts5, Adamts1, Adar, Adgrf5, Aebp1, Aga, Agt, Ak1, Angpt1, Anxa8, Aoc3, Aplp2, Apod, Arhgdib, Arl14ep, Arl2bp, Arsb, Ascc3, Aspn, Atp6v0a1, B2m, Bgn,
Bicc1, Bst2, C3, Cask, Casp7, Casp8, Cavin1, Ccdc80, Ccl5, Ccl7, Ccng1, Cd164, Cd47, Cd53, Cd80, Cd93, Cdkn1a, Cldn15, Clec2d, Cmtm3, Cobll1, Col3a1, Col6a1, Col6a2, Col6a3,
Cox18, Cpq, Csf1, Cst3, Ctso, Cxcl10, Cyb5a, Cyb5r3, Cyp1b1, Dcxr, Ddr2, Dhx58, Dlg5, Dtx3l, Dvl3, Ebf1, Eda2r, Eeig2, Ehd2, Lbp, Eif2ak2, Elmod2, Emc2, Emc7, Enpep,
Epdr1, Epha7, Ephx1, Erbin, Ereg, F3, Fabp4, Far1, Fgf2, Fkbp9, Fmr1, Fndc3a, Foxc1, Fst, Fstl1, Galk2, Gas1, Gata6, Gc, Gbp2, Gbp3, Gbp7, Gclc, Gdf15, Ghitm,
Gnao1, Gnaq, Gns, Gpx8, Gria3, Grina, Grn, Gstm1, GVINP1, H1f2, H2bc4, Heg1, Helz2, Herc6, Hoxc6, Hoxc8, Hoxc9, Hp, Hspb8, Dap, Idh1, Ifi209, Ifi211, Ifi27, Ifi35,
Ifi44, Ifi44l, Ifih1, Ifit1, Ifit2, Ifit3, Ifitm2, Ifitm3, Ifngr1, Igf2r, Il1rn, Il6st, Irf7, Irf9, Irgm1, Itfg1, Itih2, Itm2b, Jpt2, Mpp1, Laptm4a, Lcn2, Lgals3bp, Lgals8, Lgals9,
Lims1, Lipa, Lox, Loxl3, Lpl, Lrrc32, Ly6e, Ly96, Man2a1, Masp1, Mcm6, Mdm2, Mgp, Mgst1, Mme, Mmp19, Mmp2, Mrps6, Psap, Myd88, N4bp1, Naaa, Ngf, Nova1, Npc2,
Npnt, Oas2, Oas3, Ogfr, Ogn, Osmr, Pam, Parp11, Parp12, Parp14, Pcbd1, Pcdh19, Pcna, Pcolce, Pcolce2, Pcsk6, Pdcd4, Pdgfra, Pdgfrb, Peg10, Pgrmc1, Phlda3, Pik3r1, Pla1a, Plod3,
Plpp3, Pltp, Pnpt1, Pparg, Prelp, Prkar1a, Pros1, Prr16, Psmb9, Psrc1, Pten, Ptn, Ptpn14, Ptprj, Rbpms, Rgmb, Rigi, Rnd3, Rnf114, Rnf213, Rsad2, Rspo2, Rtp4, S100a4, S1pr3,
SAA3P, Samd9l, Samhd1, Scand1, Cd36, Scrn3, Sdc1, Selenop, Sema5a, Serinc3, Serpinb9, Sgce, Sgpl1, Spp1, Sh3bgrl, Shisa5, Slc18b1, Slc25a17, Slc38a2, Slc3a2, Slc43a3, Slc50a1, Slc5a3, Slc66a3, Slc75a1,
Smarca2, Snai2, Xdh, Sp100, Sparc, Sparcl1, Sprr1a, Sptlc2, Sqstm1, Ssbp2, Stat1, Stat2, Sulf2, Tap1, Tapbp, Tgfbi, Thbd, Thbs2, Tlr3, Tmbim6, Tmem209, Tnfrsf21, Tor1aip1, Tor3a, Trafd1,
Tspan31, Twsg1, Txnip, Ube2h, Ube2l6, Ugt1a10, Usp18, Usp25, Vegfd, Vps25, Washc3, Xaf1, Zbp1, Zc2hc1a, Zc3hav1, Zdhhc4, Zfand2a
